aciclovir-1543
Homo sapiens, Harmonizome dataset CMAP Signatures of Differentially Expressed Genes for Small Molecules

Set type: small molecule perturbation
Association: gene-small molecule associations by differential expression of gene following small molecule perturbation
Measurement: gene expression by microarray

Increased expression (97):
GM2A, CCL27, BAIAP2, TTC9, IPO5, FUT3, HS2ST1, FN1, DDR1-DT, GSK3A, ARHGEF38, RALGAPA1, CASP2, MERTK, CYP4F11, ITGB1, CDKAL1, KCNK5, MLF1, PTPN1, IRS2, TUBA4B, ZFP64, NPR1, STYK1,
UNC5B, KLK13, RNF126P1, DOCK5, IDS, MRM1, OASL, PLA2G1B, TM4SF1, ADORA1, OGFR, AKAP7, RBP4, SLC67A1-AS, CEP152, MBNL3, EPM2A, PPP2R5B, LPCAT4, IKBKB, DHRS12, WDR76, MACF1, HIRA, CRYGC,
ZNF362, VN1R1, USB1, ABCA2, PLCD1, CACNA1I, TTC28, EPS8L1, PPIA, SYNJ2, BAHCC1, IHH, LINC03124, KLF6, LBP, ASAP1-IT1, ARVCF, ZNF551, SEMA3F, ACSL5, STON1, ZNF358, NF1, ZNF8, KLHL20,
ITPRID2, VIPR1, MCF2L, SLC9A8, ADAM22, LOC202181, SLC30A3, COL3A1, KCNQ3, TUBA3C, PTGS1, TXNL4A, AHI1, ZNF324, CDK18, ASAP3, TASL, RAB6A, PCM1, PBX2, HR, ADAM29

Decreased expression (98):
- ACADSB (acyl-CoA dehydrogenase short/branched chain)
- ALS2CL (ALS2 C-terminal like)
- ANKRA2 (ankyrin repeat family A member 2)
- AP5S1 (adaptor related protein complex 5 subunit sigma 1)
- APOD (apolipoprotein D)
- ASB7 (ankyrin repeat and SOCS box containing 7)
- BAX (BCL2 associated X, apoptosis regulator)
- BCAP31 (B cell receptor associated protein 31)
- C1orf105 (chromosome 1 open reading frame 105)
- CAMK1 (calcium/calmodulin dependent protein kinase I)
- CBX8 (chromobox 8)
- CDC73 (cell division cycle 73)
- CIDEC (cell death inducing DFFA like effector c)
- CLN3 (CLN3 lysosomal/endosomal transmembrane protein, battenin)
- CORO7 (coronin 7)
- CST6 (cystatin E/M)
- CTSD (cathepsin D)
- DECR2 (2,4-dienoyl-CoA reductase 2)
- DNAJA4 (DnaJ heat shock protein family (Hsp40) member A4)
- DNAJC24 (DnaJ heat shock protein family (Hsp40) member C24)
- DNAL4 (dynein axonemal light chain 4)
- DYNC1H1 (dynein cytoplasmic 1 heavy chain 1)
- DYNC2H1 (dynein cytoplasmic 2 heavy chain 1)
- ERO1A (endoplasmic reticulum oxidoreductase 1 alpha)
- FBXW12 (F-box and WD repeat domain containing 12)
- FER (FER tyrosine kinase)
- FGD1 (FYVE, RhoGEF and PH domain containing 1)
- FOSL1 (FOS like 1, AP-1 transcription factor subunit)
- FPGS (folylpolyglutamate synthase)
- FSD1 (fibronectin type III and SPRY domain containing 1)
- GADD45A (growth arrest and DNA damage inducible alpha)
- GAMT (guanidinoacetate N-methyltransferase)
- GSTA4 (glutathione S-transferase alpha 4)
- GTF2F2 (general transcription factor IIF subunit 2)
- GTF2H3 (general transcription factor IIH subunit 3)
- HINFP (histone H4 transcription factor)
- HMOX1 (heme oxygenase 1)
- HSPB8 (heat shock protein family B (small) member 8)
- IRF2BP1 (interferon regulatory factor 2 binding protein 1)
- ITGA3 (integrin subunit alpha 3)
- KCNN4 (potassium calcium-activated channel subfamily N member 4)
- KYAT1 (kynurenine aminotransferase 1)
- LIN7B (lin-7 cell polarity scaffold B)
- LRP2 (LDL receptor related protein 2)
- MMP2 (matrix metallopeptidase 2)
- MRPL28 (mitochondrial ribosomal protein L28)
- MRPL52 (mitochondrial ribosomal protein L52)
- MTARC1 (mitochondrial amidoxime reducing component 1)
- MUL1 (mitochondrial E3 ubiquitin protein ligase 1)
- MVP (major vault protein)
- MYO1E (myosin IE)
- NALF2 (NALCN channel auxiliary factor 2)
- NDE1 (nudE neurodevelopment protein 1)
- NPFFR1 (neuropeptide FF receptor 1)
- NT5DC3 (5'-nucleotidase domain containing 3)
- NUP153 (nucleoporin 153)
- OR7E47P (olfactory receptor family 7 subfamily E member 47 pseudogene)
- PARP12 (poly(ADP-ribose) polymerase family member 12)
- PDPR (pyruvate dehydrogenase phosphatase regulatory subunit)
- PHC1 (polyhomeotic homolog 1)
- PIGZ (phosphatidylinositol glycan anchor biosynthesis class Z (Gwada blood group))
- PLD2 (phospholipase D2)
- PLEKHO2 (pleckstrin homology domain containing O2)
- PLXNA3 (plexin A3)
- PRR14L (proline rich 14 like)
- PRRG1 (proline rich and Gla domain 1)
- RAB30 (RAB30, member RAS oncogene family)
- RAB4B (RAB4B, member RAS oncogene family)
- RAD54L2 (RAD54 like 2)
- RBM42 (RNA binding motif protein 42)
- RGP1 (RGP1 partner of RAB6A GEF complex)
- RPS6KB2 (ribosomal protein S6 kinase B2)
- RPS6KC1 (ribosomal protein S6 kinase C1)
- SLC16A6 (solute carrier family 16 member 6)
- SLC39A7 (solute carrier family 39 member 7)
- SNORA21 (small nucleolar RNA, H/ACA box 21)
- SOWAHC (sosondowah ankyrin repeat domain family member C)
- SRBD1 (S1 RNA binding domain 1)
- SULT4A1 (sulfotransferase family 4A member 1)
- TESC (tescalcin)
- TGFB3 (transforming growth factor beta 3)
- TMEM184B (transmembrane protein 184B)
- TMEM254 (transmembrane protein 254)
- TOMM40 (translocase of outer mitochondrial membrane 40)
- TRAPPC14 (trafficking protein particle complex subunit 14)
- TSKU (tsukushi, small leucine rich proteoglycan)
- TUBA1A (tubulin alpha 1a)
- UNC93B1 (unc-93B1 regulator of TLR signaling)
- URB2 (URB2 ribosome biogenesis homolog)
- USP19 (ubiquitin specific peptidase 19)
- USP20 (ubiquitin specific peptidase 20)
- VKORC1 (vitamin K epoxide reductase complex subunit 1)
- ZBTB22 (zinc finger and BTB domain containing 22)
- ZCWPW1 (zinc finger CW-type and PWWP domain containing 1)
- ZNF211 (zinc finger protein 211)
- ZNF480 (zinc finger protein 480)
- ZNF74 (zinc finger protein 74)
- ZW10 (zw10 kinetochore protein)
